GSE235066 4 V 0 CISPLATIN HUMAN
Homo sapiens, Enrichr library RummaGEO DrugPerturbations 2025

Study: GSE235066
Set type: genes differentially expressed after treatment with a drug or compound
Resource: https://rummageo.com/

Up-regulated or higher (877):
AASS, ABCB5, ABCC2, ABCC9, ABHD1, ABL2, ABRA, ACADSB, ACTR1B, ADAM8, ADAMTS1, ADAMTS17, ADAMTS6, ADAMTSL4, ADGRE2, ADM, ADPRM, ADTRP, AEN, AGAP9, AGBL3, AGPAT4, AKAP17A, AKAP8, AKR1C1,
ALKBH1, ALOXE3, ALPK3, ALS2, AMOTL2, AMPD1, ANKLE2, ANKRD13A, ANKRD33B, ANKRD36, ANKRD36B, ANKRD37, ANXA5, ANXA8L1, AOC2, AOC3, AP3B2, AP5Z1, AREG, ARG2, ARL14, ARL4D, ARRDC4, ART4, ASF1B,
ASNS, ATF3, ATF5, ATP1B2, ATP6V1B2, ATRIP, AURKA, AVIL, AVPR1B, AXL, AZIN2, B3GNT4, B4GALT4, BAG1, BAMBI, BBS1, BCL6, BECN1, BFSP1, BIRC3, BIRC5, BMP2, BMPER, BOD1, BRD2,
BRD4, BRPF3, BSND, BTBD18, BTG2, BTLA, BTN1A1, BUD31, C12orf57, C1orf162, C1QTNF1, C21orf58, C2orf66, C2orf92, C6orf89, C8orf33, CA2, CABYR, CALHM4, CAMK1G, CASQ1, CASS4, CATSPERG, CCDC121, CCDC150,
CCDC174, CCDC200, CCDC38, CCDC81, CCL20, CCL24, CCM2L, CCN2, CCN4, CCNB1, CCNB1IP1, CCNB2, CCNDBP1, CCNE1, CCNL1, CD209, CD274, CD80, CD83, CDC20B, CDC25A, CDC25B, CDC25C, CDC6, CDCA8,
CDH18, CDK11A, CDKN1C, CDKN2AIP, CDKN2B, CDKN2D, CDPF1, CEP295, CEP295NL, CEP95, CFAP20, CFAP43, CFAP97D1, CFB, CHCHD7, CHD4, CHGB, CHRFAM7A, CHTOP, CIRBP, CLDN6, CLEC19A, CLEC5A, CLSPN, CLU,
CMYA5, CNTF, CNTN2, CNTRL, COL12A1, COL28A1, COLEC11, COQ10A, COX6A1, CPAP, CPLX4, CRCP, CREB3L4, CREB5, CRYGS, CSF1, CSF2, CSKMT, CSRNP1, CSRNP2, CSTF2, CTNS, CTSE, CTSS, CTSV,
CWC25, CXCL1, CXCL2, CXCL3, CXCL8, CYLD, CYP1A1, DAPP1, DCAF8, DDIT3, DDX42, DDX43, DDX55, DEDD, DENND1C, DGKI, DHRS2, DHX9, DIABLO, DISP3, DLL4, DMBT1, DMTF1, DNAAF1, DNAJA4,
DNAJC25, DNAJC9, DRAM1, DRC5, DRP2, DSCAM, DSPP, DUSP12, DUSP14, DYNLL1, DYNLL2, DYRK4, E2F1, E2F2, E2F7, E2F8, EDN1, EFEMP2, EFNA1, EGFL7, EGR1, EGR2, EGR3, EHD1, EIF1,
EIF2B2, EIF4A2, EIF5, ELAC1, ENAM, ENDOU, ENGASE, ENO3, ENOSF1, EP300, EPC1, EPG5, EPOR, EPPK1, EPX, EREG, ERMARD, ERN1, ERO1B, ERV3-1, ERVH48-1, ESX1, ETS1, ETS2, EZH2,
FAM120AOS, FAM133B, FAM151B, FAM177B, FAM20A, FAM222A, FAM229A, FAM24B, FAM53C, FAM90A1, FANCA, FBF1, FBXL15, FBXO48, FBXW8, FCGR1A, FCMR, FEM1C, FER1L5, FGFR3, FHL2, FHL5, FILIP1L, FLACC1, FNBP4,
FNDC7, FOS, FOSB, FRMD7, FSTL3, FYRD1, FZD8, G0S2, GABARAPL1, GABBR1, GABRE, GADD45A, GADD45B, GAS2L3, GCC1, GCDH, GCNA, GDNF, GGCX, GIMAP1, GINS4, GLYATL3, GLYR1, GMEB2, GMNN,
GNAS, GNG7, GNGT1, GNL2, GOLGB1, GORAB, GPATCH2L, GPATCH4, GPHRB, GPN1, GPN2, GPR179, GPR3, GPR37L1, GPR83, GPRASP1, GPS2, GRPEL1, GTF2IRD2B, GUCA1ANB-GUCA1A, GUCA1B, GYPE, H1-0, H1-10, H1-6,
H2AC11, H2AC25, H2AC6, H2AJ, H2BC11, H2BC17, H2BC21, H2BC4, H2BC5, H3-7, H3C7, H4C15, HAL, HAP1, HAS3, HBEGF, HEATR9, HELB, HES6, HEXIM1, HGD, HIVEP2, HJURP, HLA-A, HLA-B,
HLA-E, HMGB2, HORMAD1, HRH4, HSCB, HSPA9, HUS1, ICAM1, IDI2, IER2, IER3, IER5, IFRD1, IGBP1C, IL11, IL12B, IL16, IL17C, IL1A, IL23A, IL24, IL6, IL6R, ILKAP, INTS12,
INTS6, INTS6L, IPO9, IRAK2, IRF1, IRF7, ITIH2, JMJD6, JPT2, JUN, KAT7, KATNA1, KCNB1, KCNJ13, KCNJ14, KCNJ2, KCNK5, KCNMB3, KDM5B, KDM5D, KDM6B, KHDC4, KHDRBS3, KHSRP, KIAA1191,
KIF20A, KIF23, KIF2C, KLF10, KLF14, KLF4, KLHL15, KLHL21, KLRC2, KLRD1, KMT2A, KPNA2, KRABD2, LAMA2, LAMB3, LAP3, LEAP2, LEFTY1, LETMD1, LFNG, LGMN, LGR5, LMNA, LNP1, LONP1,
LPA, LRRC17, LRRC41, LRRC59, LRRC66, LRRN4, LRTM3, LTAP1, LTB, MAFB, MAFF, MAFG, MAGI2, MANBAL, MANF, MAP1LC3B, MASP2, MATN4, MCCC1, MCM8, MED26, MED29, MEFV, METTL21C, MFAP1,
MICB, MIF4GD, MKI67, MMP13, MMP19, MORC1, MPP3, MRC1, MRGPRX2, MRM2, MRPL9, MRPS24, MRRF, MSANTD2, MSH4, MSH5, MTHFR, MTMR7, MTRR, MXD1, MYH3, MYLIP, MYLK3, MYT1, N4BP3,
NAIP, NAPB, NAT8, NATD1, NAV3, NBPF11, NBPF12, NBPF15, NDRG1, NDST2, NEFM, NEK2, NEK9, NFKB1, NFKB2, NFKBIA, NFKBIB, NFKBIE, NFKBIZ, NHLH1, NKAIN3, NLRP14, NLRP9, NME6, NOAZFP,
NOCT, NOLC1, NOM1, NOTCH2NLR, NPAP1, NPC1, NPTX1, NR1D1, NR4A2, NR4A3, NRARP, NRF1, NRIP3, NUAK2, NUP210L, NUP98, NXF1, OCRL, OLR1, OPTN, OR1C1, OR2B11, OR51E2, OR7D4, OSBP,
OSER1, OSGIN1, OSR2, OTUD3, OVGP1, OVOL1, OXSR1, PABPC1, PABPC4, PADI2, PANK2, PATL1, PAXIP1, PBX4, PCBP2, PCDH10, PCDH9, PCID2, PDZK1, PEA15, PEX19, PGF, PHKG1, PIAS3, PIF1,
PIGA, PIGR, PILRB, PIM2, PIM3, PIP5K1A, PITHD1, PIWIL2, PKD1L1, PLA2G4C, PLAGL1, PLAU, PLCD4, PLCXD2, PLEKHH1, PLEKHM1, PLEKHO2, PLGLB1, PLGLB2, PLSCR2, PMAIP1, PMS2, PNLDC1, PNPLA4, POFUT2,
POGZ, POLE3, POLR1H, POLR2A, POLR2C, POLR3C, POLR3K, POMZP3, POPDC2, POU2F3, PPIAP40, PPIF, PPM1K, PPP1R15A, PPP1R3C, PPP3CA, PPP4R4, PRC1, PRDM2, PRDX5, PRODH, PRPF4, PRSS37, PSMC1, PSMC3IP,
PSMD7, PTBP1, PTGER3, PTGR1, PTGS2, PTK6, PTTG1, PTX3, PXMP2, R3HDM4, RAB32, RABGGTB, RABL2A, RACGAP1, RAD52, RAET1L, RAN, RANBP3L, RASGEF1B, RASL11A, RASL11B, RASSF1, RB1, RBM14-RBM4, RBM15,
RBM22, RBM39, RBM4, RBM46, RBPJL, RCSD1, REELD1, REL, RELB, RELT, RETSAT, REXO5, RFC5, RFPL4A, RFWD3, RGS2, RHBDD2, RMDN3, RNASE7, RNASEH1, RNASEH2A, RND1, RNF10, RNF183, RNF19B,
RNF227, RNF6, ROS1, RPA4, RPE65, RPL30, RPL37, RPLP1, RPS12, RPS20, RPS28, RPS6KL1, RRP8, RSPH4A, RSRC2, RSRP1, RUMY3, SACK1D, SAFB2, SAP18, SBSPON, SCAF4, SCAND1, SCYL3, SDC4,
SEC61A2, SELE, SELENOK, SEPTIN4, SERPINA2, SERPINA3, SERPINA6, SERPINB10, SERPINB2, SERTAD1, SESN3, SEZ6, SLC20A1, SLC22A1, SLC22A3, SLC25A21, SLC25A25, SLC26A4, SLC27A5, SLC31A2, SLC38A1, SLC41A1, SLC6A8, SLC7A6OS, SLC9A5,
SLC9A8, SLC9C2, SLCO1B1, SLFN11, SMC1A, SMCO2, SMG1, SNAI1, SNAI2, SNW1, SNX5, SOCS3, SOD2, SON, SOX15, SP6, SPATA31G1, SPMIP10, SPMIP3, SPMIP4, SRF, SRRM5, SRSF7, STARD5, STC2,
STRIP2, STX11, SUPT4H1, SYNM, SYT12, TAF15, TAF1D, TAF4B, TAF9, TAS2R3, TAS2R5, TAX1BP3, TBC1D22B, TBC1D3B, TBX3, TCEANC, TCHP, TENT5C, TEX14, TFCP2L1, TFE3, TGM4, THEM4, THEMIS, THG1L,
THUMPD2, TICRR, TIGD6, TMBIM6, TMED4, TMEM140, TMEM253, TMEM41A, TMEM52B, TMEM81, TMEM88, TMX2, TNF, TNFAIP2, TNFAIP3, TNFRSF10B, TNFRSF10D, TNFRSF9, TNIP3, TOB2, TOR1B, TP53, TP53INP2, TPD52L2, TPH1,
TPPP, TPX2, TRAF1, TRAPPC5, TRIM43B, TRIM66, TRIP6, TRNP1, TRPC5, TRPV3, TSC22D3, TSHR, TSPAN31, TSPYL2, TSR1, TSR2, TTC17, TTC23L, TTC24, TUBB2A, TUBGCP3, TUFT1, TXNIP, TYW1B, TYW5,
TZMP1, UBASH3A, UBE2J2, UBFD1, ULBP2, UNC119B, UNC13A, UPP1, UQCRC2, USP17L2, USP24, USP43, UTP20, VAMP1, VASN, VCL, VEGFA, VEGFD, VSIG2, VWDE, VXN, WDR31, WDR47, WDR73, WHAMM,
WIZ, WTAP, YARS2, YPEL4, YRDC, ZCCHC8, ZDHHC4, ZFAND2A, ZFP36, ZFP42, ZIK1, ZKSCAN1, ZKSCAN2, ZMAT2, ZNF10, ZNF134, ZNF211, ZNF212, ZNF275, ZNF280A, ZNF280C, ZNF311, ZNF317, ZNF329, ZNF394,
ZNF416, ZNF425, ZNF433, ZNF441, ZNF442, ZNF460, ZNF490, ZNF530, ZNF543, ZNF547, ZNF551, ZNF577, ZNF619, ZNF620, ZNF649, ZNF707, ZNF75A, ZNF761, ZNF77, ZNF773, ZNF778, ZNF844, ZNF878, ZNG1F, ZRANB1,
ZSWIM9, ZWINT

Down-regulated or lower (1303):
AAK1, ABCA1, ABCA12, ABCA13, ABCC4, ABCD3, ABCG1, ABHD15, ABHD17C, ABLIM1, ABTB3, ACSL5, ACTBL2, ACTRT1, ACTRT3, ADAM10, ADAM22, ADAM28, ADAMTS12, ADAMTS3, ADAT2, ADGRA3, ADGRF1, ADGRF4, ADGRF5,
ADGRL2, ADH1C, ADH5, ADNP, ADPRH, ADRB2, AFAP1L2, AFG2A, AGAP1, AGO4, AGPAT3, AIF1L, AIG1, AK1, AK2, AK4, AKAP1, AKAP5, AKR1C2, AKR1C3, AKT3, ALDH3A2, ALDH5A1, ALMS1, ALX1,
AMIGO2, AMOTL1, AMPD3, ANK3, ANKRD1, ANKRD11, ANKRD27, ANKRD34B, ANKRD40, ANKRD44, ANKRD6, ANO1, ANO10, ANO6, ANTXR1, ANTXR2, APAF1, APOBEC3C, APOL6, APOO, APPL2, ARFGAP3, ARHGAP10, ARHGAP12, ARHGAP18,
ARHGAP21, ARHGAP32, ARHGAP42, ARHGAP9, ARHGEF26, ARHGEF28, ARHGEF3, ARHGEF6, ARID1B, ARID2, ARL4C, ARL6IP5, ARMCX2, ARMCX5-GPRASP2, ARPIN-AP3S2, AS3MT, ASAP1, ASAP2, ASB9, ASCC1, ASCC3, ASXL2, ATG10, ATG4A, ATL1,
ATL3, ATP2B4, ATP6V1H, ATP7A, ATP8B1, ATP9A, ATRN, ATXN1, ATXN10, ATXN2, ATXN7L3B, B3GNT7, B4GALT5, B4GAT1, BACH2, BAZ2B, BBS2, BBX, BCKDHB, BCL11A, BCL11B, BCL2, BCL7A, BDH2, BEND3,
BEND7, BHLHE41, BICC1, BID, BLMH, BLVRA, BMF, BMPR1A, BMPR2, BNC2, BNIP3L, BPTF, BRD10, BRI3BP, BTBD10, BTN3A2, BTN3A3, BTRC, BUB1B, C12orf56, C16orf54, C1orf21, C1orf74, C22orf23, C2CD2,
CA12, CACHD1, CACNG4, CALCOCO2, CALHM5, CALU, CAMK4, CAMKK2, CAPN2, CARD16, CARD6, CARMIL1, CASK, CASP1, CASP6, CASP8, CAVIN2, CAVIN4, CBX1, CCDC77, CCN3, CCNY, CD200, CD300LG, CD9,
CDC123, CDC26, CDC42BPA, CDC42SE2, CDCA7L, CDH2, CDK12, CDK13, CDK14, CDK19, CDS2, CDYL, CDYL2, CEACAM1, CELF1, CELSR1, CEP170, CEP41, CERK, CERS1, CERS6, CFH, CFI, CHD7, CHRNA5,
CHST11, CHST9, CHSY1, CHSY3, CKAP4, CLASP1, CLASP2, CLCA2, CLCA4, CLCN3, CLDN11, CLDN23, CLIP1, CLMN, CLMP, CMBL, CMIP, CMKLR2, CNIH4, CNKSR3, CNOT2, CNOT6L, CNTNAP3, COCH, COG5,
COL1A1, COL1A2, COL4A1, COL5A2, COPG2, CPPED1, CRACD, CRYBG1, CSNK1G1, CTDSPL, CTHRC1, CTNNBIP1, CTPS2, CTTNBP2NL, CUL1, CUX1, CXXC5, CYBRD1, CYP24A1, CYP2U1, CYP4F2, CYP4F3, DAB2, DACT1, DAPK1,
DCAF12, DCAF16, DCAF5, DCAF6, DCAF7, DCBLD1, DDO, DENND11, DENND1B, DENND5B, DHRS3, DHX32, DHX40, DHX57, DIAPH2, DIP2B, DIP2C, DIPK1A, DIXDC1, DKK3, DLG1, DLX1, DLX6, DMXL2, DNAAF10,
DNAI7, DNAJC16, DNAJC22, DNMT3A, DOCK1, DOCK10, DOCK11, DOCK4, DOCK5, DOCK9, DPYD, DPYSL2, DTX3L, DUSP4, DYM, DYNC1I1, DYNC1I2, DYNC2H1, DYRK2, ECI2, EDAR, EDARADD, EEF2K, EEIG2, EFEMP1,
EFNA5, EHBP1, EHHADH, EIF2AK2, EIF2AK4, EIF4B, EIF4EBP2, EIF4G3, ELF2, ELOVL6, EMP2, ENDOD1, ENPP5, EPAS1, EPB41, EPB41L4B, EPS15, ERAP2, ERC2, ERCC6L, ERICH1, ERICH5, ESRP1, ETV6, EVA1A,
EXD2, EXOC2, EXOC6, EXOC6B, EXT1, EYA1, EYA2, F2R, FAABTP, FAF1, FAHD1, FAM114A1, FAM117B, FAM151A, FAM217B, FAM222B, FAM234B, FAM89A, FANCC, FANCI, FAXC, FBXL2, FBXL20, FBXO34, FBXO36,
FBXW11, FBXW2, FCHSD2, FGD4, FGFR2, FHDC1, FIG4, FLII, FMN1, FMNL2, FMNL3, FNDC3B, FNIP2, FOCAD, FOXA1, FOXF2, FOXK1, FOXL1, FOXL2, FOXN3, FOXO1, FOXP1, FOXQ1, FRK, FRMD3,
FRMD4A, FRMD5, FRYL, FUCA2, FUT8, FXN, FYB1, FZD1, FZD2, FZD4, GALNT12, GALNT5, GANC, GAPVD1, GAREM1, GBP1, GBP4, GBP6, GCNT1, GCNT2, GEMIN6, GFOD1, GFOD2, GFPT1, GID4,
GIMAP2, GIPC2, GJB6, GJD3, GLCE, GLI3, GLIS3, GLMN, GLRB, GM2A, GMDS, GNA12, GNAQ, GNB1, GNB5, GNE, GNG2, GNPTAB, GOLGA8F, GOLIM4, GOLPH3L, GPATCH11, GPC4, GPR137B, GPR161,
GPR55, GPR87, GPX8, GRAMD1C, GRAMD2B, GRAMD4, GREB1L, GREM1, GRHL1, GRHL2, GRK3, GSDME, GSK3B, GTF2E1, GTF2I, GVQW3, GXYLT2, H3-3B, HAS2, HCAR1, HECTD1, HEG1, HENMT1, HEPHL1, HERC5,
HERC6, HHAT, HHIP, HIBADH, HIBCH, HLCS, HMG20A, HMGN4, HMGXB4, HNMT, HNRNPA1, HOXA1, HOXA10, HOXA11, HOXA13, HOXA3, HOXA7, HOXB3, HOXB4, HOXD13, HPCA, HPS3, HS3ST1, HS6ST1, HSD17B11,
HSDL1, HTR7, HYAL4, ID1, IDH1, IDO1, IFI44, IFI44L, IFIT1, IFIT2, IFIT3, IFIT5, IFNAR2, IFNGR1, IFT70B, IFT81, IGF1R, IGF2, IGF2BP2, IGF2BP3, IGFBPL1, IGSF10, IGSF3, IKZF2, IKZF3,
IL17RD, IL18, IL1R1, IL33R, IL36RN, IL7R, IMPA2, INPP4B, INPP5F, INSR, INTS7, IPCEF1, IQCJ-SCHIP1, IQGAP2, IRAG2, IRAK3, IRF2, IRF2BP2, ITGA1, ITGA2, ITGA6, ITGB6, ITPKB, ITPRIPL1, ITPRIPL2,
ITSN1, JADE2, JADE3, JAG2, JAK1, JARID2, JCAD, JRKL, KANK1, KANK2, KAT6B, KATNAL1, KAZN, KBTBD3, KCNJ15, KCNK2, KCNMB4, KCNQ5, KCNS3, KCTD1, KCTD14, KCTD20, KCTD3, KCTD8, KDELR3,
KDM1A, KDM2B, KDM6A, KIAA0232, KIAA0930, KIAA1217, KIAA1549L, KIAA1671, KIAA1958, KIF13A, KIF1B, KIF5C, KLF11, KLF12, KLF7, KLHDC10, KLHL13, KLHL24, KLHL27, KLHL3, KLHL9, KRT23, KRT6A, KRTAP2-3, L3MBTL3,
LAPTM5, LAYN, LDLRAD3, LEF1, LGR4, LHFPL2, LHFPL6, LIMCH1, LIN28B, LIPH, LMBR1, LMNB1, LMO7, LNPEP, LPAR1, LPAR3, LPAR5, LPCAT1, LRBA, LRCH1, LRIG3, LRP6, LRP8, LRRC1, LRRC42,
LRRC8C, LRRC8D, LTBP1, LTBP3, LY75-CD302, LYN, LYPD6, MACO1, MAEA, MAGED4, MAGEF1, MAGI3, MALL, MAMDC2, MAML2, MANSC1, MAP1B, MAP2K1, MAP2K5, MAP2K6, MAP3K1, MAP3K20, MAP3K5, MAP7D3, MAPK14,
MAPKAP1, MARCHF6, MAT2A, MATN2, MB21D2, MBD5, MBOAT1, MBOAT2, MBTPS1, MCC, MCIDAS, MECOM, MEGF9, MEIS2, MELK, MEST, METTL8, MEX3A, MFAP5, MFHAS1, MFSD6, MGA, MGAT4A, MGAT5, MGST2,
MICU1, MIDEAS, MILR1, MIMS2, MINPP1, MLLT10, MLLT11, MMAB, MMP10, MMP7, MOB3B, MPG, MPPED2, MPZL1, MRTFB, MSH2, MSH6, MSI2, MSL1, MTARC1, MTMR12, MTPAP, MTSS1, MTURN, MTUS1,
MUC13, MUC7, MUSK, MX2, MYB, MYCBP2, MYO10, MYO1B, MYO1D, MYO1E, MYO5A, MYO9A, MYZAP, MZF1, NACC2, NALF1, NASP, NAV2, NCF2, NCK1, NCOA2, NDRG3, NECTIN4, NES, NETO1,
NEURL1B, NFATC3, NFE2L3, NFIA, NFIX, NFYA, NHS, NHSL1, NHSL2, NIBAN1, NID1, NIF3L1, NIN, NIPAL3, NIPSNAP3B, NKX1-2, NKX2-1, NLGN4X, NLK, NLN, NMNAT2, NOL4L, NOTCH3, NPBWR1, NPEPPS,
NR5A2, NRBP2, NREP, NRG4, NRP1, NSF, NSG1, NTNG2, NUBPL, NXPE3, NXPH2, NYAP2, OAS2, OCLN, ODAD2, ODAPH, OSBPL10, OSBPL3, OSBPL9, OSGEPL1, OTULIN, OTULINL, OXGR1, PABIR1, PACSIN2,
PAFAH1B1, PAG1, PALM2AKAP2, PANK1, PANX1, PAPLN, PAPPA, PAPSS2, PAQR8, PARD6G, PARN, PARP14, PARP16, PARP9, PATZ1, PAX9, PBX1, PCDH18, PCDH7, PCDHB10, PCDHB11, PCDHB16, PCDHB8, PCDHGA1, PCNX1,
PCYOX1, PCYOX1L, PDCD1LG2, PDE4B, PDE4D, PDE4DIP, PDE8A, PDGFC, PDGFRA, PDIA6, PDK3, PDP2, PDPN, PDS5B, PDZD2, PEAK1, PELI2, PELO, PEX11B, PFN2, PGAP4, PGCKA1, PHF20, PHKB, PHLDB2,
PHLPP1, PHYHIPL, PIAS1, PID1, PIK3AP1, PIK3CB, PIK3CG, PIK3R4, PIP4K2A, PITPNC1, PKP2, PLAAT3, PLBD1, PLCG2, PLCL2, PLEKHA2, PLEKHA5, PLEKHG1, PLEKHG4B, PLEKHN1, PLPP6, PLXDC2, PMEPA1, PMP22, PNMA2,
PODXL, POLR1B, POLR3B, POU2F2, PPARGC1B, PPFIBP1, PPHLN1, PPM1L, PPP1R14C, PPP1R3D, PPP1R9A, PPP2R1B, PRDM10, PRG2, PRICKLE2, PRIM2, PRKAG2, PRKAR2A, PRKCE, PRKCH, PRKCSH, PRKX, PRLR, PROC, PRORP,
PROS1, PRR5L, PRRC1, PRSS12, PRSS23, PRTFDC1, PRTG, PRUNE1, PRXL2A, PSAPL1, PSD3, PSMG1, PTGES, PTGFRN, PTGS1, PTK2, PTPN1, PTPN13, PTPN3, PTPRE, PTPRG, PTPRJ, PTPRK, PUM1, PWP1,
PWWP3A, PXK, PXYLP1, PYDC1, RAB11A, RAB19, RAB29, RAB3B, RAB9B, RABEP1, RABIF, RAI14, RAPGEF2, RAPGEF5, RAPGEF6, RARB, RASA4, RASAL2, RASSF2, RASSF3, RAVER2, RBBP4, RBBP7, RBBP8, RBFOX2,
RBL2, RBM47, RCAN2, RCAN3, REPS1, REPS2, REV1, RFTN1, RFX5, RFX7, RFXAP, RGS12, RGS4, RGS9BP, RHOBTB1, RHOBTB3, RIN2, RIPOR3, RIPPLY3, RNASEL, RNF13, RNF130, RNF144A, RNF144B, RNF152,
RNF182, RNF217, RNF38, ROBO1, RORA, RPS6KC1, RRAGD, RRP1B, RSBN1L, RSRC1, RTF1, RTL5, RTL6, RTL8B, RTN3, RUNX1T1, RUNX2, RWDD3, RXRA, S100A8, S1PR5, SAA2, SALL4, SAMD12, SAMD9,
SAMD9L, SAMHD1, SAP30L, SASH1, SBF2, SCD, SCD5, SCEL, SDC1, SEC11A, SEC14L1, SEC24D, SEL1L3, SELL, SEMA3A, SEMA4D, SEMA5A, SEMA6A, SEPHS1, SEPTIN3, SERPINB13, SERPINB5, SERPINB7, SERTAD4, SESN1,
SESTD1, SETD3, SETD7, SFRP1, SH2B3, SH2D1B, SH3D19, SH3GL3, SH3KBP1, SH3RF1, SH3RF2, SH3TC2, SHC3, SHFL, SHQ1, SHROOM2, SHROOM3, SIAH2, SIN3A, SKAP2, SKI, SKIDA1, SLC12A6, SLC17A5, SLC18B1,
SLC1A1, SLC23A1, SLC25A12, SLC25A13, SLC25A17, SLC25A37, SLC25A53, SLC2A10, SLC2A12, SLC2A3, SLC30A4, SLC35A5, SLC35B4, SLC35E3, SLC35F2, SLC37A3, SLC38A4, SLC40A1, SLC46A3, SLC67A2, SLC8A1, SLC9A2, SLC9A7, SLCO3A1, SLCO5A1,
SLF2, SLITRK6, SLTM, SLX4IP, SMAD3, SMAD6, SMAD9, SMARCA1, SMARCC1, SMARCE1, SMIM44, SMU1, SMURF2, SNN, SNX27, SNX30, SNX4, SNX7, SNX9, SORBS1, SORBS2, SORT1, SOSTDC1, SOX7, SPARC,
SPART, SPATA13, SPATS2L, SPG21, SPIN2B, SPIRE1, SPMIP1, SPOCK1, SPOP, SPPL2A, SPPL3, SPRED2, SPRY1, SPTLC2, SPTLC3, SQLE, SRBD1, SRGAP1, SRGAP2, SRPK2, SSBP3, SSH2, ST6GAL1, STARD7, STAU2,
STBD1, STEAP2, STK33, STK38, STK39, STON1, STON2, STX2, SUN1, SUSD5, SVIL, SYNGAP1, SYNJ2, SYNJ2BP, TACSTD2, TADA1, TAF11, TAF4, TAMM41, TANC1, TANC2, TAOK3, TBC1D1, TBC1D24, TBC1D2B,
TBC1D4, TBC1D5, TBC1D9, TCAF1, TCEAL8, TCEANC2, TCF12, TCF7, TCF7L2, TCFL5, TCHHL1, TCP11L2, TCTN2, TDRD7, TEAD1, TENM3, TET1, TEX2, TFCP2, TFDP2, TFEC, TGFA, TGFBR2, TGIF1, THBD,
THRB, THSD4, THSD7B, TIAM1, TIMCC, TIMM21, TIMP2, TIMP3, TJP2, TLR1, TLR2, TLR3, TLR4, TLR5, TLR6, TM7SF3, TMCC1, TMCC3, TMEM116, TMEM131L, TMEM150C, TMEM154, TMEM156, TMEM169, TMEM17,
TMEM178A, TMEM200A, TMEM237, TMEM248, TMEM255A, TMEM60, TMEM97, TMLHE, TMOD2, TMPRSS11E, TMT1A, TMTC1, TMTC2, TNFRSF11B, TNFRSF19, TNFRSF21, TNFSF10, TNFSF15, TNFSF18, TNIK, TOX, TP63, TPM1, TPM4, TPST1,
TPST2, TRABD2A, TRAF5, TRAK1, TRAK2, TRAM1L1, TRERF1, TRIB1, TRIB2, TRIL, TRIM2, TRIM22, TRIM32, TRIM38, TRIM44, TRIM5, TRIM6-TRIM34, TRIM69, TRIM7, TRMT61B, TSFM, TSPAN5, TSPYL4, TTC23, TTC3,
TTC39C, TTC9, TTL, TUB, TUBA4B, TUBB, TUBD1, TULP4, TUT4, TXNRD1, TYW2, UBASH3B, UBD, UBE2H, UBE2R2, UBE4B, UBXN10, UBXN8, UGT1A1, UGT1A6, UGT3A2, UGT8, UNG, USP13, USP3,
USP32, USP48, USP49, UTRN, UXT, VANGL1, VAV3, VAX1, VCAN, VDAC1, VGLL2, VGLL4, VKORC1L1, VNN1, VPS41, VPS8, VSIG10, VSNL1, VTI1A, VWA8, WDCP, WDR3, WDR70, WNT3, WNT5A,
WNT7A, WT1, XAF1, XKRX, XPR1, XRCC5, ZBED2, ZBED3, ZBED4, ZBTB4, ZBTB8B, ZC3HAV1L, ZCCHC18, ZCCHC7, ZDHHC23, ZFP14, ZFP62, ZFP90, ZFYVE9, ZHX2, ZIC2, ZIC5, ZKSCAN2, ZMIZ1, ZMYM4,
ZMYND8, ZNF112, ZNF114, ZNF221, ZNF232, ZNF234, ZNF248, ZNF250, ZNF287, ZNF33B, ZNF362, ZNF398, ZNF407, ZNF512, ZNF516, ZNF555, ZNF559, ZNF587, ZNF607, ZNF608, ZNF652, ZNF660, ZNF704, ZNF827, ZNF883,
ZNRF1, ZNRF3, ZYG11B
